# GSE158834 0 V 3 PALMITIC ACID HUMAN

Organism: Homo sapiens
Source: Enrichr library RummaGEO DrugPerturbations 2025
Set type: genes differentially expressed after treatment with a drug or compound
Resource: https://rummageo.com/

Up-regulated or higher (997):
AACS, AAMP, AATF, ABCB1, ABT1, ACAA2, ACD, ACLY, ACO1, ACOT7, ACTL6A, ACTR5, ADCK2, ADGRE5, ADI1, ADIPOR1, ADISSP, ADNP2, AFMID, AGPAT2, AGTRAP, AIF1L, AIRIM, AJM1, AKAP8L,
AKR1B1, AKT1S1, ALAS1, ALG1, ALG3, AMN1, ANXA11, AP3M1, APBB1, APRT, ARAF, ARCN1, ARF4, ARHGAP45, ARHGDIA, ARL6IP1, ARPC2, ARRDC4, ASF1B, ASXL2, ATAD3B, ATG4D, ATP1B3, ATP5F1A, ATP5PF,
ATP5PO, ATP6AP1, ATP6V0A1, ATP6V0C, ATP6V0D1, ATP6V1C1, ATP6V1G1, ATP6V1H, AURKA, BAG1, BAG3, BAK1, BCAN, BCAP31, BCCIP, BCHE, BEX2, BEX4, BKGD, BMF, BOLA2B, BORCS7, BPGM, BRCA2, BRCC3,
BRK1, BSG, BUB1, BUB3, BUD31, BYSL, BZW1, C19orf12, C19orf47, C1GALT1C1, C1orf174, CABYR, CACYBP, CALCOCO2, CALR, CAMLG, CANX, CAP1, CASP3, CASP8, CBR1, CBR3, CBR4, CC2D2A, CCAR1,
CCDC124, CCDC22, CCDC47, CCDC51, CCDC86, CCNB1, CCNB2, CCNF, CCNG2, CCT4, CCT5, CCT8, CCZ1B, CD2BP2, CD320, CD46, CD81, CD9, CDC123, CDC20, CDC23, CDC25C, CDC34, CDC6, CDCA5,
CDCA8, CDIPT, CDK12, CDK7, CDKL2, CDKN2D, CDR2, CDV3, CELSR3, CEMP1, CENPO, CENPU, CENPW, CEP15, CEP44, CEP55, CETN2, CHAF1B, CHKA, CHMP1A, CHMP1B, CHORDC1, CHPF, CHST12, CIB1,
CKS2, CLCN4, CLCN6, CLINT1, CLN3, CLPTM1, CLTA, CLTB, CNOT8, CNST, COA3, COA6, COA7, COMMD9, COPB1, COPE, COPG1, COPRS, COQ4, COX4I1, COX5B, COX6C, CPE, CPPED1, CPSF3,
CSNK2A2, CSTF2, CTDP1, CTNNAL1, CTNNBIP1, CTR9, CTSD, CTSL, CUL2, CUL3, CYB561A3, CYB5B, CYP51A1, DBR1, DCAF11, DCAF12, DCAF13, DCPS, DCTN3, DCTPP1, DCUN1D5, DDB1, DDX56, DEDD, DEDD2,
DEPDC7, DEPP1, DERL1, DHCR7, DHX15, DHX34, DHX40, DIS3, DNAJA1, DNAJA2, DNAJB1, DNAJB12, DNAJC11, DNAJC3, DNAJC9, DOHH, DOLK, DPEP2, DRAP1, DSTN, DUS3L, DUSP11, DUSP14, DUSP22, DUSP3,
DUT, DYM, DYNC1LI1, DYNC1LI2, EBNA1BP2, EDA, EEF1E1, EFR3A, EGFL7, EGLN2, EHD1, EHD4, EIF1AD, EIF1B, EIF2S2, EIF3K, EIF3M, EIF4A3, EIF4E2, ELAVL1, ELL3, ELOA, ELP2, ENO1, ENOX2,
EPCAM, EPM2AIP1, EPS8L1, ESCO1, EXOC6, EXOC7, EXOSC10, EXOSC5, FADD, FAF2, FAHD1, FAM111B, FAM114A2, FAM13B, FAM8A1, FAM91A1, FARSA, FASTKD5, FBXO28, FBXO3, FBXO9, FBXW5, FDPS, FEN1, FERRY3,
FGFRL1, FILIP1, FKBP5, FKBPL, FLYWCH1, FNTA, FRAT2, FSCN1, FTH1, FTL, FZD6, FZR1, GALM, GALR2, GAPVD1, GBA1, GCA, GCDH, GDI2, GEMIN8, GET4, GGH, GHDC, GHITM, GINS2,
GIPC1, GJB7, GK, GLE1, GLRX3, GLYAT, GM2A, GMNN, GMPS, GNAI3, GNL1, GOLGA8G, GPKOW, GPR108, GPRIN1, GPSM2, GRIPAP1, GRN, GRWD1, GSK3A, GSTO1, GTF2A2, GUF1, H1-2, H2AC19,
H2AC25, H2AX, H2AZ1, H3C7, HACD2, HACL2, HAUS1, HAUS2, HAUS6, HBP1, HCCS, HDAC11, HDAC2, HDAC5, HEMK2, HERC4, HERC5, HERPUD1, HEXB, HEXIM1, HINT1, HLA-A, HLA-C, HM13, HMCES,
HMGCR, HMGCS1, HMGN3, HNRNPAB, HNRNPH1, HNRNPH2, HNRNPH3, HPS3, HRAS, HSD17B7, HSP90AB1, HSPA14, HSPA1L, HSPA2, HSPA4, HSPA5, HSPA8, HSPE1, HSPH1, HUS1, ICMT, IDH1, IDH3A, IDI1, IER3,
IFIH1, IFIT1, IFIT5, IFNGR1, IFRD1, IGBP1, IGHMBP2, ILRUN, IMPDH1, IMPDH2, INSIG1, INTS11, INTS13, INTS14, INTS8, IP6K1, ISCA1, ISOC2, ISY1-RAB43, ITGB1BP1, ITPKC, IWS1, JMJD6, JOSD2, JPH3,
JPT1, JUN, JUND, KAT2A, KAT5, KBTBD4, KCNH8, KDSR, KIAA2013, KIDINS220, KIF20A, KIF20B, KIF22, KIF23, KIF4A, KIFAP3, KIFC1, KLF6, KLHL21, KLHL24, KLHL41, KLHL7, KPNA2, KPNA4, KRT18,
KRT19, LAMP1, LAP3, LDLR, LGALS3BP, LMAN2, LMBR1, LMBRD1, LMNA, LMTK2, LRRC3, LRRC59, LRRC8A, LTO1, LXN, LYAR, LYN, LZTFL1, MAEA, MAF1, MAGI1, MANF, MAP1LC3A, MAP1LC3B, MAP1S,
MAP2K2, MAP2K6, MAPK14, MAPK8IP1, MAPRE1, MAPRE2, MARCHF8, MARCKSL1, MAT2B, MBD1, MCM10, MCM3AP, MCM6, MCM7, MCOLN1, MCRIP1, MEA1, MED10, MELK, MEX3C, MFAP3, MFF, MFSD1, MGST3, MICU2,
MINPP1, MLLT1, MMAB, MMADHC, MMS22L, MMUT, MON1B, MORF4L2, MPC2, MPHOSPH8, MPZ, MRFAP1, MROH1, MRPL11, MRPL14, MRPL15, MRPL18, MRPL34, MRPL4, MRPL41, MRPL43, MRPS22, MRPS24, MRPS34, MRPS6,
MRTO4, MSH6, MSL3, MSMO1, MTFR1L, MTHFR, MTMR14, MTMR4, MTO1, MTRF1L, MTX1, MUL1, MVD, MVK, MXD4, MYDGF, MYEF2, MYL12A, MYL12B, NAA10, NAA15, NAA20, NAA50, NANS, NARS1,
NAXE, NCBP1, NCOA4, NCOA5, NDST4, NDUFA8, NDUFAB1, NDUFB11, NDUFB4, NDUFB7, NELFB, NELFCD, NFRKB, NHERF1, NHP2, NIFK, NIPAL2, NKAP, NKAPD1, NKRF, NLE1, NMT2, NOC2L, NOL11, NOL7,
NOP14, NOP16, NPC1, NPRL3, NR2C2, NSDHL, NT5C3B, NTMT1, NUB1, NUBP2, OAS3, OAT, OAZ1, OCEL1, OCIAD2, OGFR, OIP5, OPTN, OTUB1, PAIP2, PANK4, PARK7, PBRM1, PCNA, PCSK1N,
PDCD4, PDCD5, PDCL3, PDE4DIP, PDIA3, PDIA6, PDK2, PDPK1, PDRG1, PDZD2, PELO, PEPD, PFDN1, PGM3, PGR, PHAX, PHB1, PHF19, PHF20L1, PHF8, PHGDH, PHRF1, PIAS4, PICALM, PIGH,
PIGN, PIK3C2A, PIK3C3, PINK1, PIP5K1C, PJA1, PLEKHM1, PLIN4, PLP2, PLRG1, PMP22, PMVK, PNPLA8, POC1A, POLA2, POLDIP2, POLE4, POLR1B, POLR1G, POLR2B, POLR2E, PPA1, PPIB, PPID, PPIL1,
PPIL4, PPP1CA, PPP1R7, PPP1R9B, PPP2R2C, PPP2R2D, PPP2R5D, PPP4R3B, PQBP1, PRADC1, PRDX2, PRDX4, PREB, PRELID1, PRMT2IP, PRMT3, PRPF19, PRPF3, PRPS2, PRR11, PRRG1, PSENEN, PSMC3, PSMC4, PSMD10,
PSMD12, PSMD6, PSMD8, PSME3, PSMF1, PSMG1, PTDSS1, PTRH2, PTTG1IP, PUDP, PURA, PXMP4, PYGO2, QNG1, QRICH1, QTMAN, R3HDM4, RAB1A, RAB35, RAB5C, RAB7A, RAB8A, RABGGTB, RAD21, RAI1,
RALB, RANBP3, RAP2A, RARS1, RASSF1, RBFA, RBM15B, RBM17, RBM18, RBM42, RBMX, RBP7, REPS1, RER1, RETREG2, REXO4, RHEB, RHOA, RIMOC1, RIOK1, RIOK3, RIPK2, RIPK4, RNASE7, RNASEH2A,
RNASEH2B, RNF122, RNF13, RNF139, RNF44, RNF5, RNF8, ROCK1, RPF2, RPL34, RPN1, RPP30, RPP40, RPRD1A, RPS20, RPUSD1, RRAGA, RRAGC, RRM2, RRP12, RRP1B, RRP9, RRS1, RSL1D1, RTL8C,
RTN4, SAC3D1, SACK1D, SAFB, SAFB2, SAMD9, SBDS, SC5D, SCAMP2, SCAMP3, SCAND1, SCD, SCGB1D1, SCML2, SCN3B, SDF4, SDHAF1, SEC11C, SEC13, SEC23B, SEC24C, SEC61A1, SELENOK, SELENOS, SENP2,
SEPHS2, SEPTIN2, SERP1, SERPINB1, SERPINB9, SERTAD1, SEZ6L2, SF1, SF3B1, SF3B6, SFXN4, SGCE, SGO1, SGO2, SGTA, SH3D19, SHCBP1, SHISA5, SHQ1, SIN3B, SIRT6, SKA1, SLC16A2, SLC1A5, SLC25A14,
SLC25A4, SLC25A5, SLC35A4, SLC35B1, SLC35E2B, SLC36A1, SLC39A10, SLC39A6, SLC39A7, SLC39A8, SLC41A3, SLF2, SLIT2, SMC3, SNF8, SNRPB2, SNX15, SNX2, SNX3, SNX4, SOAT2, SOD1, SOD2, SON, SP4,
SPAG9, SPCS2, SPHK2, SPNS1, SPOP, SPPL2A, SQLE, SRMS, SRRM5, SRSF2, SRXN1, SS18, SS18L2, SSR2, SSR3, STAT1, STIL, STIP1, STK38, STMN1, STOM, STOML2, STX4, STX5, SUMO1,
SURF4, SURF6, SVBP, SYNE1, SYNGR2, SYS1, SYT12, SYVN1, TACC3, TADA3, TAF5, TAGLN2, TAOK2, TATDN2, TBL2, TCEAL1, TCF19, TCP1, TEX10, TEX2, TEX264, TFE3, TFG, TFRC, THAP1,
THAP3, THBS2, THNSL2, TIMM13, TIMM23, TIMM29, TIMM44, TK1, TM2D2, TMBIM1, TMCO1, TMED9, TMEFF2, TMEM11, TMEM115, TMEM198, TMEM43, TMEM59, TMEM70, TMEM9, TMEM97, TMSB10, TMUB2, TNFAIP8L2-SCNM1, TNFRSF1A,
TOM1L1, TOMM40, TOMM6, TOMM70, TOP1MT, TOPBP1, TOR1B, TPGS2, TPM3, TPX2, TRAPPC2L, TRAPPC8, TREX2, TRIM11, TRIR, TRMT10A, TRMT112, TRMU, TRO, TSC1, TSR3, TSSC4, TSTD2, TTC1, TTK,
TUBA1A, TUBB2A, TUBB3, TUBB4B, TXNIP, TXNL1, TXNL4A, TXNL4B, UBAC1, UBAP2, UBC, UBE2D2, UBE2D3, UBE2E3, UBE2F, UBE2J2, UBE2Q1, UBE4B, UBIAD1, UBN1, UBR2, UBXN8, UFC1, UFM1, UPF2,
UQCRB, UQCRQ, USP21, UTP18, UTP23, UTP6, UXT, VAT1, VBP1, VCP, VDAC1, VDAC2, VDAC3, VPS26A, VPS28, VPS33A, VPS35, VPS72, VTA1, WAPL, WASHC2A, WASHC2C, WDCP, WDR13, WDR45,
WDR46, WDR48, WDR76, WIPI2, WRAP73, XPO4, YIF1A, YIPF5, YKT6, YME1L1, YOD1, YPEL3, YPEL5, YWHAB, YWHAH, YWHAQ, ZBTB11, ZBTB40, ZC3H15, ZDHHC5, ZDHHC9, ZIK1, ZNF143, ZNF165, ZNF200,
ZNF212, ZNF227, ZNF28, ZNF326, ZNF335, ZNF341, ZNF43, ZNF433, ZNF493, ZNF507, ZNF511, ZNF518A, ZNF668, ZNF671, ZNF700, ZNF730, ZNF761, ZNF83, ZNF888, ZNF91, ZNF93, ZWILCH

Down-regulated or lower (1171):
AARS1, AARS2, ABCA3, ABCB10, ABCD4, ABHD14B, ABR, ABTB3, ACACA, ACADS, ACADVL, ACO2, ACOT2, ACTG1, ACTN1, ADAMTS3, ADAMTS5, ADAR, ADCY1, ADCY6, ADCY8, ADD3, ADGRA2, ADGRG2, ADGRL2,
ADM2, AFF2, AFF3, AGK, AGPAT3, AGPAT5, AGRN, AHCYL1, AK4, AKAP12, AKAP9, AKR1A1, AKR1B10, AKT1, AKT3, ALDH1A2, ALDH1A3, ALDH2, ALDH6A1, ALKBH5, AMOT, AMOTL1, ANK2, ANKFY1, ANKRD40,
ANKRD52, ANO6, ANO8, ANXA6, AP1G2, APOBEC3C, APOBEC3F, AREL1, ARF6, ARFGEF3, ARHGAP42, ARHGAP44, ARHGEF2, ARID1A, ARID2, ARID3B, ARRB2, ASAH1, ASAP1, ASB13, ASIC1, ASPNAT, ATF4, ATF6, ATF6B,
ATF7, ATL3, ATN1, ATP2B1, ATP5MC2, ATP6V1B2, ATP9A, ATPAF2, ATXN10, AUTS2, B4GALNT3, B4GALT5, B9D1, BACE1, BACE2, BAG5, BAHCC1, BAZ1A, BAZ2A, BCAR3, BCAT1, BCL11B, BCL2L2, BCL7A, BCLAF1,
BCOR, BCR, BHLHE22, BIN3, BLMH, BLTP3A, BMP1, BMP2, BMP3, BRD1, BRD9, BRI3BP, BTBD6, C12orf76, C17orf75, C1QBP, C2CD5, C8orf58, CA12, CABIN1, CACNA1C, CACNA2D1, CALCB, CAMK1D, CAMK4,
CAMKK1, CAMKK2, CAMTA2, CAND1, CAPN1, CAPN2, CAPZA1, CARMIL2, CARS2, CBX5, CCAR2, CCDC25, CCDC57, CCDC85C, CCDC88C, CCND1, CCND2, CCNE2, CCPG1, CD99, CDC42BPB, CDC42SE1, CDCA7, CDCA7L, CDH11,
CDH15, CDH19, CDH24, CDK16, CDK17, CDK6, CELF2, CELSR1, CELSR2, CENPF, CEP170, CEP290, CERK, CFAP97, CFH, CHD3, CHD4, CHD7, CHD8, CHFR, CHMP4B, CHMP6, CHMP7, CHODL, CHST11,
CHST3, CILK1, CIPC, CKAP4, CLIP1, CLMP, CLU, CLUH, CNBP, CNIH3, CNNM1, CNOT7, CNTN4, CNTNAP2, CNTROB, COG2, COL14A1, COL2A1, COL4A1, COL4A2, COL5A1, COL6A1, COL6A2, COL9A3, COLEC12,
COLGALT2, COPS3, COQ3, COQ5, CORIN, CORO7-PAM16, COX10, CPNE7, CPNE8, CPSF2, CPSF4, CRCP, CSDE1, CSNK1E, CSRP2, CTDSP1, CTSB, CUL9, CUX1, DAPK1, DARS2, DBN1, DCAF17, DCAF5, DCBLD1,
DCP1B, DCTN6, DDN, DDR1, DDR2, DDX11, DDX17, DDX24, DDX41, DEAF1, DENND11, DENND2B, DENND4B, DENND5A, DHDDS, DHX33, DICER1, DIP2B, DIP2C, DLC1, DLGAP3, DLST, DLX1, DMTN, DNAJB14,
DNAJC6, DNMT3A, DOCK11, DOCK4, DOCK5, DPH5, DPYSL2, DRG2, DSPP, DTD1, DTL, DUS1L, DVL2, DYNC1H1, DYNC2H1, DYRK2, EAPP, EBF2, EBF4, ECPAS, EEA1, EEF1AKMT2, EEF2K, EEIG2, EFEMP1,
EGFR, EGLN1, EGLN3, EIF2S3, EIF3L, EIF4A1, EIF4A2, EIF4B, EIF4ENIF1, EIF4G3, ELAC2, ELP3, EMC1, EME2, EML1, ENAH, ENO2, ENO3, ENPEP, ENPP2, ENTPD4, ENTPD5, ENTREP3, EP300, EP400,
EPB41L3, EPHA4, EPRS1, ERH, ERI1, ERO1A, EVL, EWSR1, EXT1, EXTL3, FAAP100, FAM120B, FAM199X, FAM216A, FAM219B, FAM234B, FANCA, FARP1, FASN, FAT1, FBF1, FBN2, FBXL7, FEM1B, FERMT2,
FGD4, FGF13, FGFBP1, FGFR2, FGFR3, FHIP2B, FJX1, FKBP10, FKBP11, FKBP9, FKTN, FLCN, FLII, FLNA, FLOT1, FLRT2, FLT1, FLT4, FMN2, FMNL3, FN1, FNBP1L, FOLH1, FOXA1, FOXA2,
FOXC1, FOXN3, FOXO3, FOXRED2, FRAS1, FRS3, FSTL1, FURIN, FXR2, FYCO1, FZD7, FZD9, GABARAP, GALNT15, GALNT2, GALP, GAMT, GAPDH, GAS6, GATA4, GATAD2B, GCC2, GCN1, GEMIN4, GEMIN7,
GFRA1, GGT1, GHR, GLG1, GLI2, GLOD4, GLS2, GNG12, GNPTAB, GOLPH3L, GPATCH2L, GPR27, GPRC5A, GRAMD1A, GRAMD1B, GRAMD4, GRB10, GRM8, GSE1, GSTP1, GSTT2B, GSTZ1, GTF2H3, GXYLT1, H1-0,
HASPIN, HDAC10, HDDC3, HECTD1, HECW2, HEG1, HELZ, HEY1, HGS, HIBADH, HIP1, HIPK2, HIPK3, HIRA, HMGA2, HMGXB4, HNRNPA1, HNRNPA2B1, HOOK2, HOXA10, HOXA13, HOXA3, HOXA5, HOXA6, HOXB2,
HOXB3, HOXB4, HOXB5, HOXB6, HOXB8, HOXB9, HOXC11, HOXC4, HOXC6, HOXD10, HOXD11, HOXD8, HOXD9, HPS4, HRK, IAH1, ID1, ID2, ID3, IFI16, IFT46, IFT56, IGDCC3, IGF1R, IGF2BP1,
IGF2BP3, IGFBP5, INF2, INPPL1, INSM1, INTS10, IPO8, IQGAP2, IRS4, ITGA4, ITGA5, ITGA8, ITGAE, ITPRIPL2, IVNS1ABP, JADE3, JAG1, JAG2, JCAD, JMJD1C, KAT6A, KAT6B, KBTBD11, KCNC4, KCNG1,
KCNH8, KCNJ8, KCNQ4, KCTD15, KCTD20, KCTD3, KCTD6, KCTD8, KCTD9, KDM5C, KDM7A, KHDRBS3, KIAA0753, KIAA1671, KIF13B, KIF21A, KIF26A, KIF26B, KLF10, KLHDC2, KLHL15, KLHL22, KMT2C, KMT2E, KMT5C,
KREMEN1, KRT8, KTN1, LAMA4, LAMA5, LAMB1, LAMC1, LATS1, LCOR, LDHD, LDLRAP1, LEF1, LEPROTL1, LGALS12, LGMN, LGR5, LHFPL2, LIMCH1, LIMK2, LIN7A, LIPE, LLGL1, LMBR1, LONP1, LONRF1,
LONRF2, LONRF3, LOX, LPCAT1, LPCAT3, LPIN2, LPL, LRP6, LRPPRC, LSM14B, LTBP3, LY6G6F, LYPD1, LZTR1, LZTS2, MAF, MAFB, MAL2, MAN2A2, MAN2B1, MAN2C1, MAP2K4, MAP4, MAP4K5, MAPK1,
MAPK11, MAPK12, MAPK4, MAPK8IP3, MARS1, MARVELD1, MBLAC2, MBNL3, MCC, MCPH1, MDM2, MDP1, MED13L, MED14, MED15, MEGF8, MELTF, METAP1, METTL16, MEX3A, MFHAS1, MGA, MGST1, MIA3, MICALL1,
MICU3, MIDEAS, MIMS2, MINDY3, MINK1, MIS12, MKS1, MLEC, MLLT11, MLLT6, MMP14, MMP16, MN1, MNAT1, MON2, MORC2, MOV10, MPDU1, MPHOSPH9, MPRIP, MRC2, MRI1, MRPL19, MRPL42, MSRB3,
MSX2, MTA1, MTCL2, MTF2, MTG1, MTMR7, MTMR9, MTR, MTUS1, MUTYH, MXRA7, MYBBP1A, MYD88, MYH10, MYH9, MYO10, MYO18A, MYO19, MYO1E, MYOM2, NACA, NADK2, NALCN, NAT14, NBEAL2,
NCAPH2, NCBP3, NCKAP5, NCOA3, NCOR1, NCOR2, NDNF, NDRG1, NDUFB1, NEBL, NEDD8, NEFL, NEFM, NEK4, NEK7, NEK9, NEMF, NEO1, NEURL4, NFATC4, NHLRC2, NHSL1, NID1, NID2, NIN,
NIPAL3, NLGN2, NLRP4, NME4, NNT, NOTCH1, NOTCH2, NR2C1, NRCAM, NRXN3, NTN1, NUCKS1, NUP205, NUP210, NUP88, NVL, NXN, NXPH4, NYNRIN, OAF, OCRL, OLFML2B, OPHN1, OTX2, OXCT1,
P3H3, P3H4, P4HA1, PABPC4, PACS1, PACS2, PAFAH1B1, PAPLN, PAPSS2, PAQR8, PARM1, PARP1, PARP8, PARVB, PATZ1, PBK, PBX2, PCCB, PCDH7, PCGF2, PCK2, PCM1, PCNX1, PCNX4, PCOLCE2,
PCP4L1, PCSK6, PDCD11, PDE10A, PDE3A, PDE9A, PDGFRL, PDK3, PDLIM7, PEG10, PELI2, PELP1, PEMT, PEX26, PFAS, PFKFB3, PFKP, PFN2, PGBD1, PHACTR1, PHACTR2, PHB2, PHF20, PHGDH, PHKA1,
PHTF2, PI4KA, PIEZO1, PIGO, PIGQ, PITPNA, PITPNB, PITPNM2, PKD1, PKN3, PKNOX2, PLA2G6, PLAT, PLCXD1, PLD5, PLD6, PLEKHA2, PLEKHA5, PLEKHG3, PLOD2, PLXNA2, PLXNB2, PLXND1, PNMA2, POFUT1,
POGK, POGLUT3, POGZ, POLE, POLR1A, POLR2A, POLR3D, POMT2, POU3F3, PPFIA4, PPIP5K1, PPM1F, PPM1H, PPP1R12C, PPP1R13B, PPP1R3B, PPP2R2A, PPP3CC, PPP6R1, PPP6R2, PRDM4, PRIM1, PRKAA1, PRKAA2, PRKAB2,
PRKCH, PRKCQ, PRKDC, PRKG1, PRMT6, PROSER3, PRPF40B, PRPF8, PRRC2B, PRRC2C, PRRX1, PSD3, PSMD5, PSTPIP2, PTCHD1, PTGER2, PTGES2, PTGFRN, PTGR3, PTK7, PTMS, PTPN14, PTPN9, PTPRF, PTPRG,
PTPRM, PTPRZ1, PXDN, PYGL, QSER1, R3HCC1, R3HDM2, RAB15, RAB2B, RAB31, RAB5B, RABEP1, RAD52, RAD54L, RALGAPA1, RANBP2, RASEF, RASL10B, RASSF8, RBBP7, RBFOX2, RBM25, RBMS1, RBMS2, RCOR1,
REEP4, RFTN1, RFX5, RGS17, RHNO1, RHOT1, RHOT2, RIMKLB, RIN3, RIOK2, RIPK1, RNASE12, RND2, RNF135, RNF145, RNF157, RNF167, RNF2, RNF217, RNF31, ROBO1, RORA, RPAIN, RPL22L1, RPL26,
RPL41, RPL6, RPL7L1, RPS4X, RPS6KA5, RPS6KL1, RRP15, RTL10, RUNX1T1, SACK1H, SALL2, SAMD1, SAMD11, SAMD5, SART3, SAT2, SATB2, SAV1, SCAF11, SCARB1, SCARB2, SCARF2, SCIN, SCMH1, SCO1,
SDC1, SDC2, SDHA, SDK2, SEC23A, SEL1L3, SELENOP, SEMA6D, SENP3, SEPTIN8, SERPINH1, SERTAD4, SETD1B, SETD3, SETD5, SETD7, SFI1, SFRP1, SFT2D2, SGCD, SGSM2, SGSM3, SH3BGRL, SH3BGRL2, SHC2,
SHISA2, SHMT2, SINHCAF, SIPA1L1, SIX1, SKIL, SLC12A7, SLC16A7, SLC24A1, SLC25A11, SLC25A37, SLC2A3, SLC35A3, SLC38A1, SLC39A14, SLC43A1, SLC47A1, SLC6A15, SLC6A4, SLC6A8, SLC7A2, SLC7A5, SLCO3A1, SLFN5, SLIT3,
SLPI, SLTM, SMAD6, SMAD7, SMAD9, SMARCC2, SMARCD1, SMC1A, SMG6, SNAPIN, SNRNP35, SOCS2, SORBS3, SORL1, SOS2, SOX11, SPAG7, SPECC1, SPECC1L, SPHK1, SPON1, SPPL2B, SPRING1, SPTBN2, SPTLC2,
SREBF1, SRP72, SRRM1, SRSF5, SSBP3, SSBP4, SSH1, ST3GAL3, STC1, STC2, STEAP2, STING1, STMN3, STON2, STX16, STXBP6, SUDS3, SULF2, SULT1A1, SULT4A1, SUMF2, SUPT16H, SUSD5, SYDE1, SYNDIG1,
TACC2, TAFAZZIN, TARBP1, TARS2, TBC1D16, TBL1XR1, TCEA2, TCF20, TDP1, TECPR2, TELO2, TENM3, TENM4, THOC2, THRAP3, THRB, TIAM1, TIMELESS, TK2, TLCD3A, TLE3, TLE5, TM9SF1, TMCC3, TMED10,
TMED4, TMED8, TMEM100, TMEM106C, TMEM107, TMEM120B, TMEM132A, TMEM132B, TMEM132E, TMEM164, TMEM181, TMEM231, TMEM69, TMOD2, TMSB4X, TMTC1, TMTC2, TMTC3, TNFAIP8, TNFRSF10A, TNFRSF10B, TNFRSF11A, TNKS, TNPO2, TNRC18,
TOGARAM1, TOM1L2, TONSL, TOP3A, TOX3, TRAF3, TRHDE, TRIB1, TRIM28, TRIM33, TRIM44, TRIM65, TRIM71, TRIOBP, TRIP11, TRIP6, TSC22D3, TSHZ2, TSHZ3, TSPAN12, TSPO, TSR1, TSTD1, TTC19, TTC28,
TTC3, TTC5, TTC9, TTL, TTLL12, TUBGCP3, TUBGCP6, TUG1, TUSC3, TUT4, TWIST2, TXLNA, TXLNG, UBA1, UBASH3B, UBE2D4, UBE2G1, UBR5, UBTF, UCP2, ULBP1, ULK2, UNC13A, UNC5B, UNC5D,
USP13, USP46, USP9X, VAMP2, VANGL2, VASH1, VCAN, VCL, VEZT, VPS36, VPS37A, VPS53, VPS54, VRK1, VTI1B, VWA8, WARS1, WASHC4, WDHD1, WDR75, WDR90, WNK1, WNT5A, WSCD1, XK,
XPNPEP1, XPNPEP3, XPO7, XRCC6, XTBD1, XYLT1, YAP1, YBX3, YLPM1, YWHAE, ZBED3, ZBTB1, ZBTB24, ZBTB39, ZBTB47, ZC3H14, ZC3H7A, ZC3H7B, ZDHHC2, ZDHHC22, ZEB2, ZFHX4, ZFTA, ZFX, ZFYVE9,
ZKSCAN1, ZKSCAN8, ZNF141, ZNF18, ZNF197, ZNF232, ZNF239, ZNF24, ZNF292, ZNF33A, ZNF354B, ZNF354C, ZNF362, ZNF367, ZNF385A, ZNF395, ZNF445, ZNF449, ZNF462, ZNF473, ZNF48, ZNF496, ZNF503, ZNF512, ZNF512B,
ZNF521, ZNF532, ZNF536, ZNF551, ZNF569, ZNF605, ZNF608, ZNF609, ZNF616, ZNF619, ZNF629, ZNF664, ZNF70, ZNF704, ZNF710, ZNF768, ZNF839, ZNF84, ZNHIT6, ZSCAN12, ZSCAN26

Study: GSE158834
